TAF1L
Homo sapiens, CM4AI KOLF21J CRISPRi Gene Perturbation Atlas, Harmonizome

Up-regulated genes (253):
CALML5 EIF2S3B KLRF2 RAD51B FATE1 FOXS1 SUPT3H GFAP BLNK CTAGE9 P2RY11 EMP1 BCAS1 ESX1 CEMP1 SLCO2A1 MAP1B PSCA LCNL1 WNK4 MYLK4 NMBR TMEM156 SFXN4 SCRT2
STAT5B SLC22A8 SLC22A4 RNF39 CYP4F12 BHLHA15 TBX15 S100G RGS4 CITED1 ETV7 CLCN1 PLA2G4D ACP7 B3GALT4 KCNJ9 URAD UNC13C MINDY4B ASB4 PABPC1L2B QRFP C22orf23 H2BW2 SPMIP10
PAX5 FAM187B NPAS4 ONECUT2 PLPP2 SIGLEC15 ACRBP AKR7L CCDC154 AGAP2 MRPS35 PTPN13 SCRN3 IFIT2 SLC43A3 BMP5 NBPF20 TRAF1 PCDHA3 IL33 TEX15 SDR9C7 OOSP3 LCN12 LHX2
PRSS21 SEPTIN14 SYCP3 FAM177B VMO1 SYNJ1 NLRC3 PPEF1 MAP1LC3C UGT2B7 EPHB1 FNDC3A SPINK1 NUTM2F SAP30 COQ5 GFY CLEC4D SLC4A8 TMEM190 MAPK8IP2 LIPK NPPA CERKL TRIQK
OSBPL7 MUC5B SEMA3D DNAJC3 VTCN1 DIPK2B HSD17B13 CXCL1 MATN1 PARVG COX7A1 MYO16 FAM151A PKP1 LAMB3 GABRA1 ATOH8 ARMH2 TLCD3A DPPA3 UMOD CHP1 C16orf54 SPDYE9 SPEF1
NKPD1 ADAM11 PAX3 SMIM13 SLC1A3 SPATA1 PRG4 ERICH6B GJB1 RTL5 SGPP2 PRMT9 DDTL CIMIP5 ALOX15B ADAP1 CFAP47 FXYD3 C1orf232 TNS4 UBA1 LGALS12 WDR97 GFI1B GGN
SYNDIG1 DYNAP PLPP4 LOC124906892 GP1BB SEM1 IDO2 DNAAF19 TBC1D28 CLRN2 RGS21 CD27 RP1L1 IL31RA SCNN1D OR56A3 DIRAS2 IL17REL TMEM39A AP2A2 PRDM13 OTOP1 USP17L2 GUCY2F NXPE1
GJA3 OR10AG1 OASL CD5 MED20 SLC52A1 TMPRSS15 RIPK4 GPRC6A REELD1 TEX35 JUP MICALL1 OSGIN1 ARGFX GHRL IFIT1B RANBP3L GARIN6 LY6L RUBCN BOLA1 DMTN MTMR7 NDRG1
NUPR1 HEPACAM2 SMPX COMP KCNH3 MEIKIN MME DLX2 APOB ACKR3 NOS2 TMEM40 SGK2 DCT PCDHB9 ASAP2 TRAPPC2 CAMK1G TSPAN1 LOC124903233 HHEX CXCR6 IL5 VPS39 ITPK1
OLFML1 PCDHAC2 MAFA TRAF3IP3 ROPN1B ZCCHC12 SH3TC2 RNMT SLC5A1 GK3 KANK4 SRPK3 DAZAP2 PIGZ LRRC10B CCDC170 TRIM75 CXorf65 GRK7 TCP11X2 RUMY3 CES4A LHFPL5 SLC16A14 FRMD1
PCDH12 TXNDC8 CYP2C18
